Cytarabine (hydrochloride)_hTERT-HPNE
Homo sapiens, Harmonizome dataset Tahoe Therapeutics Tahoe 100M Perturbation Atlas

Cytarabine (hydrochloride) perturbation in hTERT-HPNE cell line (Tahoe Therapeutics)

Set type: drug perturbation
Association: gene-drug perturbation associations by differential expression of gene following drug perturbation
Measurement: gene expression by RNA-seq

Increased expression (100):
MDM2, MYH9, FAM13A, GOLGA4, B2M, SOD2, PABPC1, DSCAM, SERPINE1, PCBP2, REV3L, ZNF292, TRIO, DST, ASCC3, GBE1, HELZ, PLEKHA5, MEIS1, ASAP1, SPAG9, NBAS, ITPR1, GPHN, ENO1,
ADAM9, MED13L, SGIP1, COPA, RBMS3, PAG1, MSN, PTEN, OGA, ARHGAP21, HIVEP2, PICALM, MMP1, CDPF1, ADM, DDB2, HSP90AB1, CCNL1, PMAIP1, FNIP1, FDXR, ETNK1, HSP90B1, PPP1R15A, KIAA1217,
AKAP9, POTEF, HNRNPA1, TRPC4, KDM6A, CXCL8, UBR5, UBA6, AXL, CALD1, PRRC2C, MYL6, P4HA1, NPM1, RPS12, BIRC6, RBFOX2, ESYT2, FAT1, HIPK2, ABCA1, BHLHE40, ABL2, RARS1, MMAB,
CSDE1, EPS8, TMF1, STAT3, GLS2, LIMS1, ATP13A3, PPM1D, SETD5, EEF1A1, YTHDC1, RBPJ, HNRNPC, PPFIBP1, XPC, NUP58, ENO2, HDAC9, MON2, SRPK2, TNFAIP3, ARRDC3, TNFRSF10B, ZC3HAV1, INPP4B

Decreased expression (100):
- GAPDH (glyceraldehyde-3-phosphate dehydrogenase)
- FN1 (fibronectin 1)
- VIM (vimentin)
- HMGA2 (high mobility group AT-hook 2)
- AKAP12 (A-kinase anchoring protein 12)
- TMSB10 (thymosin beta 10)
- HSPA5 (heat shock protein family A (Hsp70) member 5)
- STC1 (stanniocalcin 1)
- EMP1 (epithelial membrane protein 1)
- COL1A1 (collagen type I alpha 1 chain)
- PDE3A (phosphodiesterase 3A)
- INHBA (inhibin subunit beta A)
- LOXL2 (lysyl oxidase like 2)
- CAVIN1 (caveolae associated protein 1)
- NDRG1 (N-myc downstream regulated 1)
- RAI14 (retinoic acid induced 14)
- ADGRB3 (adhesion G protein-coupled receptor B3)
- PAPPA (pappalysin 1)
- ADAMTS6 (ADAM metallopeptidase with thrombospondin type 1 motif 6)
- ANKRD28 (ankyrin repeat domain 28)
- EXT1 (exostosin glycosyltransferase 1)
- TPT1 (tumor protein, translationally-controlled 1)
- DCBLD2 (discoidin, CUB and LCCL domain containing 2)
- ERRFI1 (ERBB receptor feedback inhibitor 1)
- NALF1 (NALCN channel auxiliary factor 1)
- OSMR (oncostatin M receptor)
- GREM1 (gremlin 1, DAN family BMP antagonist)
- ADAMTS12 (ADAM metallopeptidase with thrombospondin type 1 motif 12)
- ASPH (aspartate beta-hydroxylase)
- LOC112694756 (uncharaterized LOC112694756)
- CD44 (CD44 molecule (IN blood group))
- OXR1 (oxidation resistance 1)
- PITPNC1 (phosphatidylinositol transfer protein cytoplasmic 1)
- TM4SF1 (transmembrane 4 L six family member 1)
- SLC38A2 (solute carrier family 38 member 2)
- CCND1 (cyclin D1)
- ITGB1 (integrin subunit beta 1)
- FBN1 (fibrillin 1)
- IER3 (immediate early response 3)
- RRBP1 (ribosome binding protein 1)
- TIMP1 (TIMP metallopeptidase inhibitor 1)
- PRKG1 (protein kinase cGMP-dependent 1)
- FNDC3B (fibronectin type III domain containing 3B)
- NAA16 (N-alpha-acetyltransferase 16, NatA auxiliary subunit)
- FTL (ferritin light chain)
- COL6A2 (collagen type VI alpha 2 chain)
- DIAPH2 (diaphanous related formin 2)
- NT5E (5'-nucleotidase ecto)
- VCL (vinculin)
- CCDC102B (coiled-coil domain containing 102B)
- EIF1 (eukaryotic translation initiation factor 1)
- LOX (lysyl oxidase)
- SLIT2 (slit guidance ligand 2)
- EGFR (epidermal growth factor receptor)
- EGR1 (early growth response 1)
- GNAS (GNAS complex locus)
- STXBP5 (syntaxin binding protein 5)
- H1-0 (H1.0 linker histone)
- RPS24 (ribosomal protein S24)
- FBXL17 (F-box and leucine rich repeat protein 17)
- COL8A1 (collagen type VIII alpha 1 chain)
- CAV1 (caveolin 1)
- TSHZ3 (teashirt zinc finger homeobox 3)
- COL1A2 (collagen type I alpha 2 chain)
- ITGA3 (integrin subunit alpha 3)
- LRRFIP1 (LRR binding FLII interacting protein 1)
- PLPP3 (phospholipid phosphatase 3)
- RPL35A (ribosomal protein L35a)
- HERC4 (HECT and RLD domain containing E3 ubiquitin protein ligase 4)
- BBS9 (Bardet-Biedl syndrome 9)
- FKBP10 (FKBP prolyl isomerase 10)
- PLOD2 (procollagen-lysine,2-oxoglutarate 5-dioxygenase 2)
- WNT2B (Wnt family member 2B)
- TPM4 (tropomyosin 4)
- EPAS1 (endothelial PAS domain protein 1)
- ACSL4 (acyl-CoA synthetase long chain family member 4)
- TMEM158 (transmembrane protein 158)
- FRMD4A (FERM domain containing 4A)
- ANXA2 (annexin A2)
- SIPA1L1 (signal induced proliferation associated 1 like 1)
- MARCKS (myristoylated alanine rich protein kinase C substrate)
- BRIP1 (BRCA1 interacting DNA helicase 1)
- ARHGAP24 (Rho GTPase activating protein 24)
- LGALS1 (galectin 1)
- MAP1B (microtubule associated protein 1B)
- TUBB (tubulin beta class I)
- CALM1 (calmodulin 1)
- SLC4A7 (solute carrier family 4 member 7)
- RPL34 (ribosomal protein L34)
- FOXP1 (forkhead box P1)
- ARF1 (ARF GTPase 1)
- KLF6 (KLF transcription factor 6)
- IQCJ-SCHIP1 (IQCJ-SCHIP1 readthrough)
- ITPRIPL2 (ITPRIP like 2)
- CLMP (CXADR like cell adhesion molecule)
- FTH1 (ferritin heavy chain 1)
- CDH13 (cadherin 13)
- LAMA4 (laminin subunit alpha 4)
- NAV2 (neuron navigator 2)
- IGF2 (insulin like growth factor 2)
